ITGB1
Homo sapiens, Harmonizome dataset CM4AI KOLF21J CRISPRi Gene Perturbation Atlas

integrin, beta 1 (fibronectin receptor, beta polypeptide, antigen CD29 includes MDF2, MSK12). Integrins are heterodimeric proteins made up of alpha and beta subunits. At least 18 alpha and 8 beta subunits have been described in mammals. Integrin family members are membrane receptors involved in cell adhesion and recognition in a variety of processes including embryogenesis, hemostasis, tissue repair, immune response and metastatic diffusion of tumor cells. This gene encodes a beta subunit. Multiple alternatively spliced transcript variants which encode different protein isoforms have been found for this gene. [provided by RefSeq, Jul 2008] (NCBI Entrez Gene Database, 3688)

Set type: gene perturbation
Association: gene-gene perturbation associations by differential expression of gene A following perturbation of gene B
Measurement: gene expression by RNA-seq

Increased expression (257):
AGTR1, CASP4, PCDHGB3, TNFSF15, GJB5, PAX6, CD300A, DMRTC1B, ASB17, MT1HL1, SCNN1G, SHCBP1L, HES3, WNT3A, SLC6A7, PROKR1, OR1I1, COLEC10, RXFP3, CD14, CELF6, RSPH6A, SLC16A11, TNFRSF6B, CRB1,
HCRTR2, ARHGEF16, FAM221B, GYS2, GSTT2, CHRNB3, MYL6, ITIH2, THEMIS, CHRNA10, TPRX1, BTBD19, SOST, HOXB3, ETV7, CLCN1, BIRC3, NDUFA2, PTGFR, OR1L6, UBA7, RGPD4, ANKK1, SHE, CRYGN,
OXT, CHD5, HIGD1B, CD5, CATSPERH, FIMP1, CEACAM8, LMNTD1, TMPRSS7, TMEM40, MYPN, XKR3, SYT15, MROH5, GPR84, SHC4, FRG2C, UNC93A, TEX53, TBC1D3I, IL6ST-DT, SPMIP8, SMIM35, SERTM2, MINDY4B,
RNF227, MSANTD5, MINAR2, CFAP65, PABPC1L2A, TAS1R2, ARMC12, ERVFRD-1, GDA, KLHL33, ACTL10, DDX43, TBX22, ACR, P2RY2, TAS2R5, FER1L6, TPBGL, SLC22A25, IL5, GTSF1, SASH3, SBSN, GLIPR1L2, S100G,
MYOT, OR2L8, KLRF1, HSPB6, ADGRG1, TLR7, TMPRSS11F, LAIR1, KLK2, FSHR, OR56A4, TUBA8, SPHKAP, ITGBL1, ACOX2, PCDHGB5, APOH, TIGIT, GPR62, PGR, CPZ, CYBB, ZMYND10, SLC38A8, CTRB1,
PLA1A, CERKL, P2RX1, ALDH3B1, PCDHGA4, HPX, BPIFB4, PCDHGA2, LCN1, FOXE1, DUOX2, HSPA1L, CXCR4, VWA3A, C11orf96, C11orf91, KCNN4, KCNS1, IL19, EFCAB9, ABHD1, EPO, IFITM10, ZNF835, CAMK2B,
GOLGA8M, KCNK15, OR4M2, DLEC1, NLRP8, ZFP36, OR52N2, CRTAM, MS4A12, PITX3, ART1, KRTAP13-4, OR51A4, TCEA3, CIB4, FOXP3, PTGDR, ABCA13, IFI35, SEL1L2, ORM2, EFCC1, LRRC74A, APOL4, ERVV-2,
TSPAN19, AHSG, BIN2, SLC51B, OPTC, TDRD3, MCOLN3, ZBTB7B, TYW1, EXOC4, ZBBX, DHX58, ALG9, TSC2, IRS1, TSLIG2, MMP16, RECQL5, HSPB1, PSMD10, GALNT10, ST8SIA3, UBE2J1, DERPC, LIPT2-AS1,
PCDHGA7, SLC61A1, NOTCH1, CIROZ, SPMAP2L, RSPO4, COL18A1, KMO, QRFPR, RASA4, TCEANC, SIT1, PROKR2, CNGB3, RABAC1, CHD2, SHKBP1, MICOS13, CDK5, ARHGEF15, MAP3K20, CHST11, SLC35D4, NUDT16, ANAPC5,
CHRDL1, RALGPS1, PABIR3, BKGD, PLEKHA5, MBIP, SDC4, N4BP2L1, BATF3, SLC30A8, FUT9, GRM7, MVB12B, PPP1R8, KIF26A, ZDHHC15, CHST9, TGIF2, NTNG1, TMSB15A, UXS1, WDR88, TUG1, FAAH2, VCF2,
SLC25A24, ARMC9, NPFFR2, MAP3K21, HYI, PIGO, DCTN5

Decreased expression (91):
- CHRNA4 (cholinergic receptor nicotinic alpha 4 subunit)
- TUFT1 (tuftelin 1)
- HPCA (hippocalcin)
- PCDHB3 (protocadherin beta 3)
- AOC2 (amine oxidase copper containing 2)
- C1orf116 (chromosome 1 open reading frame 116)
- SLC16A6 (solute carrier family 16 member 6)
- CYP2A13 (cytochrome P450 family 2 subfamily A member 13)
- NCR3LG1 (natural killer cell cytotoxicity receptor 3 ligand 1)
- C11orf87 (chromosome 11 open reading frame 87)
- CCDC177 (coiled-coil domain containing 177)
- SFTPD (surfactant protein D)
- LGR6 (leucine rich repeat containing G protein-coupled receptor 6)
- SMCO3 (single-pass membrane protein with coiled-coil domains 3)
- ANXA1 (annexin A1)
- MMP19 (matrix metallopeptidase 19)
- ALDH1A2 (aldehyde dehydrogenase 1 family member A2)
- LRRTM2 (leucine rich repeat transmembrane neuronal 2)
- FAM209A (family with sequence similarity 209 member A)
- ZNF99 (zinc finger protein 99)
- ZNG1F (Zn regulated GTPase metalloprotein activator 1F)
- NSG2 (neuronal vesicle trafficking associated 2)
- MOG (myelin oligodendrocyte glycoprotein)
- LTB4R2 (leukotriene B4 receptor 2)
- AANAT (aralkylamine N-acetyltransferase)
- PODN (podocan)
- NTN5 (netrin 5)
- LOC124906010 (uncharacterized LOC124906010)
- PROZ (protein Z, vitamin K dependent plasma glycoprotein)
- SLC12A5 (solute carrier family 12 member 5)
- TPTE (transmembrane phosphatase with tensin homology)
- ZNF572 (zinc finger protein 572)
- SEC14L4 (SEC14 like lipid binding 4)
- PYCR3 (pyrroline-5-carboxylate reductase 3)
- INSC (INSC spindle orientation adaptor protein)
- MFSD6L (major facilitator superfamily domain containing 6 like)
- HELZ (helicase with zinc finger)
- HMGB2 (high mobility group box 2)
- SNRNP27 (small nuclear ribonucleoprotein U4/U6.U5 subunit 27)
- GTPBP2 (GTP binding protein 2)
- ZNF488 (zinc finger protein 488)
- TCTN3 (tectonic family member 3)
- LMTK1 (lemur tail kinase 1)
- EMC4 (ER membrane protein complex subunit 4)
- LAMA2 (laminin subunit alpha 2)
- BZW1 (basic leucine zipper and W2 domains 1)
- UBA2 (ubiquitin like modifier activating enzyme 2)
- KHDRBS1 (KH RNA binding domain containing, signal transduction associated 1)
- PRSS35 (serine protease 35)
- GRID1 (glutamate ionotropic receptor delta type subunit 1)
- CD74 (CD74 molecule)
- GGA2 (golgi associated, gamma adaptin ear containing, ARF binding protein 2)
- PKP3 (plakophilin 3)
- CEACAM19 (CEA cell adhesion molecule 19)
- GRIN3A (glutamate ionotropic receptor NMDA type subunit 3A)
- CFAP58 (cilia and flagella associated protein 58)
- CSF1 (colony stimulating factor 1)
- GPN1 (GPN-loop GTPase 1)
- PCDH17 (protocadherin 17)
- SLCO5A1 (solute carrier organic anion transporter family member 5A1)
- ECHDC3 (enoyl-CoA hydratase domain containing 3)
- EIF3I (eukaryotic translation initiation factor 3 subunit I)
- OVGP1 (oviductal glycoprotein 1)
- ZNF852 (zinc finger protein 852)
- VDR (vitamin D receptor)
- CACNB3 (calcium voltage-gated channel auxiliary subunit beta 3)
- RAB5IF (RAB5 interacting factor)
- TMEM143 (transmembrane protein 143)
- SLC22A2 (solute carrier family 22 member 2)
- EMILIN3 (elastin microfibril interfacer 3)
- H2BC17 (H2B clustered histone 17)
- MAGEL2 (MAGE family member L2)
- SAMD14 (sterile alpha motif domain containing 14)
- GTF3C2 (general transcription factor IIIC subunit 2)
- MRPL51 (mitochondrial ribosomal protein L51)
- UFL1 (UFM1 specific ligase 1)
- AUP1 (AUP1 lipid droplet regulating VLDL assembly factor)
- GPX7 (glutathione peroxidase 7)
- RPRML (reprimo like)
- CENPVL3 (centromere protein V like 3)
- DHRS3 (dehydrogenase/reductase 3)
- FBXO33 (F-box protein 33)
- TPGS1 (tubulin polyglutamylase complex subunit 1)
- PHOSPHO2-KLHL23 (PHOSPHO2-KLHL23 readthrough)
- CENPX (centromere protein X)
- CDC5L (cell division cycle 5 like)
- BEST4 (bestrophin 4)
- SEZ6L2 (seizure related 6 homolog like 2)
- PPP2R3C (protein phosphatase 2 regulatory subunit B''gamma)
- SDHAF1 (succinate dehydrogenase complex assembly factor 1)
- HAPLN3 (hyaluronan and proteoglycan link protein 3)
